BRD-A45498368_WYE-125132_BT20_3_h_3.33_um
Homo sapiens, Harmonizome dataset LINCS L1000 CMAP Signatures of Differentially Expressed Genes for Small Molecules

Set type: small molecule perturbation
Association: gene-small molecule associations by differential expression of gene following small molecule perturbation
Measurement: gene expression by L1000 assay

Increased expression (32):
- TCF7L2 (transcription factor 7 like 2)
- EFEMP1 (EGF-like fibulin extracellular matrix protein 1)
- HBP1 (HMG-box transcription factor 1)
- GRB7 (growth factor receptor bound protein 7)
- PXDN (peroxidasin)
- CDKN1B (cyclin dependent kinase inhibitor 1B)
- BIK (BCL2 interacting killer)
- PIK3IP1 (phosphoinositide-3-kinase interacting protein 1)
- BTG1 (BTG anti-proliferation factor 1)
- KLHL21 (kelch like family member 21)
- ISG20 (interferon stimulated exonuclease gene 20)
- PDE4B (phosphodiesterase 4B)
- HMGB2 (high mobility group box 2)
- ADD3 (adducin 3)
- FCGBP (Fc gamma binding protein)
- GCC2 (GRIP and coiled-coil domain containing 2)
- CHIC2 (cysteine rich hydrophobic domain 2)
- AMIGO2 (adhesion molecule with Ig like domain 2)
- MAN1A1 (mannosidase alpha class 1A member 1)
- APOD (apolipoprotein D)
- EGR1 (early growth response 1)
- NIBAN1 (niban apoptosis regulator 1)
- COL10A1 (collagen type X alpha 1 chain)
- SERPINA3 (serpin family A member 3)
- SFRP1 (secreted frizzled related protein 1)
- KDM3A (lysine demethylase 3A)
- CAST (calpastatin)
- CCN2 (cellular communication network factor 2)
- STOM (stomatin)
- DEPP1 (DEPP autophagy regulator 1)
- IGF2BP3 (insulin like growth factor 2 mRNA binding protein 3)
- ELF3 (E74 like ETS transcription factor 3)

Decreased expression (22):
- ACLY (ATP citrate lyase)
- ADIRF (adipogenesis regulatory factor)
- ADO (2-aminoethanethiol dioxygenase)
- AMD1 (adenosylmethionine decarboxylase 1)
- CCL19 (C-C motif chemokine ligand 19)
- CDC25A (cell division cycle 25A)
- CST7 (cystatin F)
- ENPP2 (ectonucleotide pyrophosphatase/phosphodiesterase 2)
- EPHX1 (epoxide hydrolase 1)
- FCER1A (Fc epsilon receptor Ia)
- FZD5 (frizzled class receptor 5)
- GAB2 (GRB2 associated binding protein 2)
- GZMB (granzyme B)
- HOXA10 (homeobox A10)
- LAMP3 (lysosome associated membrane protein 3)
- MNDA (myeloid cell nuclear differentiation antigen)
- NPTX2 (neuronal pentraxin 2)
- PNN (pinin, desmosome associated protein)
- S100A12 (S100 calcium binding protein A12)
- SLC27A2 (solute carrier family 27 member 2)
- TMEM176B (transmembrane protein 176B)
- TSPAN8 (tetraspanin 8)
